Organism: Homo sapiens
Source: Enrichr library LINCS L1000 Chem Pert
Set type: genes differentially expressed after treatment with a drug or compound
Resource: https://clue.io/

Up-regulated or higher (71):
PPAN, ERG, SOX4, PKP3, GFAP, C1QB, DPT, HNF4A, CCR9, PPIL2, HLTF, ILK, ATG9A, KCNMA1, DICER1, ATP9A, ASIC2, HSD17B11, EZH2, CNOT8, SLC66A2, SLC26A1, HLF, LAP3, CREB3L1,
ELF5, DKFZP434A062, CEP72, CCND1, SLC14A2, SYNGR3, BCL6, TLCD3A, AHCYL2, CFH, ABHD2, MRPL24, REEP5, AQP1, NR0B1, CACNA1I, TCERG1, PPIB, NPAS1, AP2S1, ATP6V0A1, CCL19, ATAD2, EPOR, APBB2,
EIF1AX, CTBP2, DDB2, STX1A, C1QA, NXT1, CNOT3, PTK2B, ACO2, FBLN1, BCLAF1, NR0B2, ABI2, UBE2C, FN1, ALDH3A2, BAIAP2, IGFBP1, IFI44L, CD8B, GRM1

Down-regulated or lower (57):
- FKBP5 (FKBP prolyl isomerase 5)
- CDC25C (cell division cycle 25C)
- CAPN6 (calpain 6)
- UBE3C (ubiquitin protein ligase E3C)
- ZNF783 (zinc finger protein 783)
- ENPP4 (ectonucleotide pyrophosphatase/phosphodiesterase 4)
- NALF2 (NALCN channel auxiliary factor 2)
- CTSE (cathepsin E)
- EPS8L2 (EPS8 signaling adaptor L2)
- SESN1 (sestrin 1)
- TPD52L2 (TPD52 like 2)
- CLCA2 (chloride channel accessory 2)
- ACAA2 (acetyl-CoA acyltransferase 2)
- GATA3 (GATA binding protein 3)
- PSME2 (proteasome activator subunit 2)
- CDH3 (cadherin 3)
- API5 (apoptosis inhibitor 5)
- PIK3C2B (phosphatidylinositol-4-phosphate 3-kinase catalytic subunit type 2 beta)
- CHIC2 (cysteine rich hydrophobic domain 2)
- FEZ2 (fasciculation and elongation protein zeta 2)
- ZSCAN2 (zinc finger and SCAN domain containing 2)
- HUNK (hormonally up-regulated Neu-associated kinase)
- CHMP3 (charged multivesicular body protein 3)
- BECN1 (beclin 1)
- TDRD3 (tudor domain containing 3)
- BAMBI (BMP and activin membrane bound inhibitor)
- DEFB1 (defensin beta 1)
- COPS7B (COP9 signalosome subunit 7B)
- POP4 (POP4 ribonuclease P/MRP subunit)
- TAPBPL (TAP binding protein like)
- CRISP1 (cysteine rich secretory protein 1)
- ZSCAN18 (zinc finger and SCAN domain containing 18)
- TSPAN4 (tetraspanin 4)
- ZNHIT6 (zinc finger HIT-type containing 6)
- CPNE6 (copine 6)
- CANX (calnexin)
- OXA1L (OXA1L mitochondrial inner membrane insertase)
- IGF2BP2 (insulin like growth factor 2 mRNA binding protein 2)
- GRIA4 (glutamate ionotropic receptor AMPA type subunit 4)
- CNIH1 (cornichon family member 1)
- COPZ1 (coat protein complex I subunit zeta 1)
- ZNF79 (zinc finger protein 79)
- WASF3 (WASP family member 3)
- DAXX (death domain associated protein)
- LRP10 (LDL receptor related protein 10)
- FOS (Fos proto-oncogene, AP-1 transcription factor subunit)
- ZNHIT2 (zinc finger HIT-type containing 2)
- AMDHD2 (amidohydrolase domain containing 2)
- ZNHIT3 (zinc finger HIT-type containing 3)
- DDR2 (discoidin domain receptor tyrosine kinase 2)
- PIK3R3 (phosphoinositide-3-kinase regulatory subunit 3)
- GABBR1 (gamma-aminobutyric acid type B receptor subunit 1)
- ZNF787 (zinc finger protein 787)
- TCEA2 (transcription elongation factor A2)
- STX4 (syntaxin 4)
- HUS1 (HUS1 checkpoint clamp component)
- DCTN1 (dynactin subunit 1)

Gene list: CPC014 A375 6H-BRD-K69852452-10.0
